Organism: Homo sapiens
Source: Enrichr library Proteomics Drug Atlas 2023
Set type: proteins whose abundance changes after treatment with a compound
Resource: https://www.nature.com/articles/s41587-022-01539-0

Up-regulated or higher (149):
KIAA0513, MT2A, ZNF516, CPEB4, RYBP, ARHGEF28, CLU, RAB3D, PAG1, CYB5A, RAB6B, MISP3, AZGP1, SERPINI1, NOVA2, GLDC, PRKCQ, TRIM29, NES, GFPT2, GAS2L3, IQGAP2, ESPN, DHRS2, CAPN5,
SEMA3C, CORO1A, MICB, CPA4, GEM, CA8, SLC2A3, PDE2A, PALM3, CCN2, TPPP, BRD2, LANCL3, DPYSL5, DNAJB5, DEPDC7, CCN3, OASL, PDLIM3, PRSS23, SORBS1, ARL15, ZNF483, NOVA1, PEG10,
VWA5B2, CCN1, LOXL2, TGM2, CA2, LMCD1, NCAM1, NTN1, SAYSD1, CCDC170, LIMCH1, DPYSL4, CXADR, MIDN, ZRANB1, DPYSL2, CCND3, SEPTIN3, STK17A, MAP1B, ENPP1, CSRP2, ARHGDIB, CRYM, APBB1,
MICA, DNAH12, DAAM1, ABCA3, CDKN1A, PRAME, TDRKH, ABCB1, NFATC2, BCL6, SH3BGRL2, NGFR, ABAT, EFNB2, PLA2G4A, CTIF, SYN1, HPCAL4, AKR1C3, PPP2R3A, MGAT5, STXBP1, ARG2, RAB3C, SQLE,
JUN, GRHL1, ABCB4, SORT1, MAP2, ANGPTL4, MLF1, TSPAN31, DIPK1A, VGF, CR2, TIMP2, TGFBR3, CEMIP2, MAPK8IP3, CHKA, POF1B, EPPK1, REEP1, CASTOR2, VWA5A, PLOD2, CLGN, TMCC3, HLA-F,
ARFGEF3, TBX3, PLCB4, CAMK1D, CDON, LMO7, PTGS1, COBL, PPP1R14C, PGM2L1, LTBP1, AGTPBP1, RAB3A, CRISPLD2, SERPINB9, MRC2, GCH1, MT1X, L1CAM, NEU1, STX1A, RASGRP2, KIF5C, BAIAP3

Down-regulated or lower (147):
SLC12A8, DDR1, EPC1, FBXW4, ZCCHC3, CHST3, H1-2, SPINDOC, KRTCAP3, HMGA2, MROH6, MMP14, TRIM16, EXO1, BCL9L, ZMYND11, HS6ST2, DHRS3, ZBTB20, HOXB8, HOXB4, PTBP1, HOXB7, GREB1, NUCKS1,
M1AP, HYLS1, RNF141, CAV2, FIZ1, ZFX, JAK3, SACK1B, CCDC86, AXL, JADE2, NEB, TFAP4, APLP1, WDR76, ZNF714, PCNT, BCL7B, WNT16, UNG, ZNF7, DTX3L, LTBP3, PPRC1, TGIF1,
KLK6, LRP8, ZNF114, HAS3, PLD6, RELB, HOXA7, NTSR1, KCNN4, SLC7A11, CCDC9B, TRIM7, SLC38A1, KANSL1, ZBTB2, SERPINC1, SORBS3, ATN1, PHF19, AKAP12, KEAP1, LRRC41, ZIC2, FOSL1, RBM5,
PLAU, SEMA4C, EREG, BRD7, PDE4B, ZMYND8, MAZ, PHF2, RAB22A, CCDC102A, NAGPA, PSMB10, NSD2, ITPRID2, UBE2J1, ZBTB1, GLT8D1, MANEAL, IL27RA, DUSP4, KANSL2, SASS6, RNF169, MAP3K11, CDCA7,
CYP24A1, ARID2, SPAG7, CCNA2, TFPI, PATZ1, TACSTD2, BCL3, VCAN, TRIP6, ZBTB38, ESCO2, STAT6, DHRSX, SOCS6, FUT1, RBBP8, UGCG, ITGB4, SENP1, ANO1, ADGRF1, PBRM1, IFIT3, HS3ST1,
TRIM8, ZNF584, HDGF, TNFRSF12A, FOXM1, ELFN1, ALDH3B1, UBTF, RBM23, ERRFI1, NRIP1, SENP6, ABCD4, BCL2L1, COL7A1, ZNF518A, ADGRG6, MCRS1, E2F2, IRS1, LTBR, PAQR7

Gene set: RG2833
